Organism: Homo sapiens
Source: Harmonizome dataset Tahoe Therapeutics Tahoe 100M Perturbation Atlas
Set type: drug perturbation
Association: gene-drug perturbation associations by differential expression of gene following drug perturbation
Measurement: gene expression by RNA-seq

Increased expression (100):
RNF213 LCN2 EXT1 NFAT5 AKAP13 GCLC SIPA1L2 TSC22D1 INTS6 SMAD3 DST PDZD8 B4GALT5 ELOF1 PLSCR2 HKDC1 CTNNA1 ITGA2 LMO7 SP100 MX1 LPP KLF5 VCL KYNU
MYO5B HSP90AA1 MX2 MAN1A1 DPP4 CATSPERB GULP1 SERINC5 HSPH1 ALCAM ERN1 TNFRSF21 IFIT2 IFNGR1 MCU RFFL SIK3 DIP2B HS2ST1 APP YAP1 CREBBP IFIT1 ZSWIM6 YWHAG
ASPH TJP1 HIVEP2 SMYD3 POF1B WWOX DCBLD2 CLIP1 PUM1 FZR1 BCL2L1 LRCH1 HSP90AB1 TXNRD1 LIMA1 CRIM1 ANKRD10 HNRNPA2B1 HUWE1 BAZ1A CLOCK ACTN1 PDLIM5 TUFT1 MAP7
CTNND1 IMMP2L EEF2 TMEM65 PARP14 STAU1 TM9SF2 ADAM10 IFIT3 JMJD1C SH3RF1 MED13 EIF2AK2 KTN1 NRIP1 SET RPS3 DNAJC3 SRP14 ZNFX1 KPNA4 USP54 NEDD4L SPTBN1 FTL

Decreased expression (100):
HSP90B1, EGR1, ZMYND8, B2M, FOS, EZR, H1-0, CHST11, GAPDH, NDRG1, P4HB, ITGA6, PDIA3, GMDS, SCD, SQSTM1, TXNIP, ANXA2, PRKCA, LYZ, BTBD9, LOC102724023, RHOBTB3, P4HA1, CCNL1,
MBNL2, ZKSCAN1, ATP2C2, TPT1, SREBF2, SYNE2, HLA-B, LOC112694756, NEDD9, HMGCS1, IRF1, PLA2G2A, ABHD2, RAB7A, PTMA, AHI1, NPSR1, YWHAZ, ITPKC, FTH1, HLA-E, GFPT1, S100A6, BCLAF1, ABLIM1,
MAML2, RBCK1, DDIT3, WDR45B, RBM39, RNF149, PERP, PTEN, TMPRSS4, ERO1A, ARHGAP26, SNTB1, PCK1, PHLDA1, PLSCR1, RUNX1, PKM, SSH2, ATP11A, IFI27, ZFP36L1, ARHGEF38, ADIPOR2, ZBTB20, AGR2,
DYNC2I1, HSPA5, HLA-A, FDPS, SCARB1, SPATA13, TNFRSF10B, PTBP3, EIF1, GRK3, STAT1, ATP1B1, LRRFIP1, PATJ, NAMPT, ZNF395, TNIK, JUN, POLR2A, CD46, BLZF1, ATP1A4, SEC31A, MXD1, ESYT2

Gene set: Capmatinib_COLO 205
Capmatinib perturbation in COLO 205 cell line (Tahoe Therapeutics)
